# SMAD2 (DataSet_04_036)

Organism: Homo sapiens
Source: KnockTF
Method: differential expression after knockdown or knockout of a transcription factor or cofactor; direction is not given

Most changed genes, in the source's order (500):
CCNB3, IL5, PLCB2, SELL, CDC42EP3, LILRA4, ZP1, TULP2, DOK7, TCAM1P, SYN1, MMP25, TMPRSS4, MMRN1, GRM2, PSORS1C1, ZFHX4, SLC6A3, FERMT3, C9orf153, MYLK2, PAX6, NRXN3, MCF2, RASGRP3,
DNAI3, PRKCG, CELA3B, SH2D3C, NFATC1, ADAMTS17, LOC613038, TG, LAMA2, CPSF4L, FANK1, CPT1C, TTLL10, COL21A1, NSD1, ARHGAP23, CLEC2L, NPPB, NTS, TMEM132B, ACMSD, GOLGA7B, FBLN2, FA2H, CYP2C8,
GLI1, MED12L, CC2D2B, CLIP4, SATB1, DUOXA1, PNMA3, PCDHB3, CKMT1A, EFCAB10, CACNA1F, MITF, FAM66C, HOXB7, ATP1A3, BACH2, VSTM2L, ARHGEF4, RAB40A, FLJ13224, OR2A5, FAM95B1, LRAT, DNAI4, TLX2,
KISS1, PLAU, CD300A, SPTBN5, SLC10A4, LOC100132077, UGT1A3, SYCE1L, KEL, KIF1A, SRPK3, CAMK2A, ACTL6B, EGR2, LGI3, TUBA8, KLHL33, AGBL4, CPNE5, CCDC73, TSTD1, AQP10, GARIN2, MCTP1, PCSK5,
GRAMD1C, LBH, PRSS22, TBXA2R, MECOM, TLL2, ACR, PHEX, PRM2, RNF112, CCDC62, KCNH3, EGF, SPOCK1, RNF150, PURG, PAPPA, PPIL6, POU3F1, LOC100289473, LILRA2, PLA2G2A, SMAD2, ADH1C, CARD11,
NPB, PAGE2B, DKK3, IL33R, RIPPLY1, PTGES, CALCRL, PFKFB3, AQP4, CLRN3, PARVB, TAS2R31, TMEM92, KRT7, MYB, CTLA4, CXCL3, TPPP, LRRC70, ARHGAP22, PRKCB, MAFA, CYP2B6, TSSK4, PAGE1,
IL12RB2, RND2, APC2, PPP1R1A, CCDC116, HIC1, AQP12B, COL14A1, MMP1, CDHR4, ENAM, CDKL4, FGF2, SPARCL1, NHLH1, KRTAP5-2, EGOT, H2AC18, IZUMO1, LRRK1, POU5F1, RAB34, RBFOX1, CMPK2, STC1,
MRGPRX3, MIA, SLC22A16, IYD, CFHR2, BFSP1, FAM13A, SNX32, PSORS1C3, PRDM6, S100A9, SYCP2L, SPINK4, ANKRD44, SLC4A4, CPA1, PID1, DGKI, FOLR2, CYP4F22, FAM78B, PTPRT, ZNF676, CEACAM22P, PKD1L3,
GDNF, CAMK2N2, MOGAT1, RHOH, PLEK2, AMH, LRRC39, CA11, WFDC3, KCNK7, SCGB2A2, KDM4C, SNED1, CPNE7, POU2F2, NAV3, TP53AIP1, LEF1, SLC25A48, ELMO1, COXFA4L3, CXCR2, PRKX, LHFPL5, TAS2R3,
ZNF418, TAS2R19, PECAM1, PIGY, LPAL2, C5AR1, AQP9, C6orf132, HDAC9, CYP26A1, ULBP1, HIVEP3, SLCO5A1, PDE5A, CNTN4, CORIN, CSPG4, ALOX15B, SLC35F3, MUC12, SYCE2, CYP7A1, MMP23A, DOCK8, LRRC37A,
CD70, ARHGEF10, PLA1A, YPEL4, B3GNT5, OCLM, TTC21A, FAM41C, ADAMTS7, PIP5KL1, CLDN23, PPFIA4, FXYD7, SPAG8, ATP6V0A4, CHD5, KCNC1, MDFIC, PRICKLE2, MGAM, MYEOV, HCST, SERF1A, ADAMTS16, WNT7B,
WNT5B, BICDL2, TANC2, C6orf141, MATN2, HEYL, LRRN4, KCNA6, VWA5B2, PSD2, NCAM1, ADORA1, NAP1L2, LOC401127, PSG4, C6orf52, STAG3, TBC1D3C, GRHL3, FOXH1, VSIR, TBC1D30, S1PR4, GZMM, CAPN9,
SCARNA13, PDX1, ADPRH, SLC26A7, SLC22A13, TNNT3, COX6B2, NRN1L, PAPSS2, STMN4, CD33, SH3BP5, PTGER1, PTGER4, INSL3, WFDC2, FBXO24, CDH23, NPL, FCRLB, NFKBID, ARHGDIG, TTTY10, ZMYND10, GULP1,
SCN11A, SAMD12, IL12A, SYNGAP1, WLS, ETS1, SLC22A1, ARRDC4, HSD17B3, TBL1Y, NXPH4, TAGLN3, SEL1L3, CLDN16, EGR1, KRTAP5-10, LNX1, CCDC148, CFAP251, CYP26B1, NOS2, STAB1, GRAMD1B, TNFRSF1B, GNA15,
LAMB4, MYH7, PTGS1, SEPTIN3, TNFSF13B, PEX11G, ATRNL1, CSF3, P2RX1, TSPAN11, RASAL1, PRPH2, TMEM156, HOXC13, G0S2, TRPV5, PDE11A, LOXL1, PLVAP, MYCN, AMHR2, DDX60, SLIT2, N4BP3, TRIM55,
GABRA2, BATF, LHFPL4, SLC16A14, BNIPL, COL6A3, PITX2, ANKRD55, GLYATL1, NIBAN3, TRPV3, CDK5R2, ANO5, C11orf86, TDRD12, SLC26A9, UGT8, GIPC3, TNFSF15, LCE1E, TNFRSF4, ARC, ECT2L, RBM20, DISP3,
PCDHA2, MSMP, ZNF880, TAS2R46, PCDHGA3, LIMS3, PCDHGA9, RIMBP3, ANGPTL3, LIAT1, TAS2R10, TESMIN, UGT2B15, FAM47E, SPIN2A, ALOX5, ALG1L1P, BST1, CEP152, KAT2B, KRT17, FAM182A, SLCO1B1, TBC1D3B, TSSK3,
SYCP2, ZNF792, UBE2Q2P1, IL15, SNAI3, RNF183, TRIM9, FAM13C, LRGUK, HSPA2, CIMIP2A, NKD2, CD79A, ANKLE1, PDE4C, SMARCD3, PDZD2, ITGB7, RAB6B, HLA-DOA, PLEKHA2, MAF, ARHGAP15, MYOF, ZNF618,
VANGL2, CD82, GFAP, TRIM45, EIF5A2, MGAT3, ANKDD1A, ITGAM, ATP8B4, ITGA7, ACTR3C, C11orf96, MEFV, PEX7, C8orf58, BMS1P4, CLEC18B, CACNB1, MAG, ADAM2, RTN4R, TNNI3K, IL31RA, C7orf25, LGALS4,
DCST2, NMI, FBN3, PLAC8L1, F8, PRR4, LIPH, RGS20, DNAH5, PPP1R16B, TGM5, HCRTR1, CD101, TMSB4Y, EOMES, WDR88, VGLL3, PTENP1, ROCK1P1, FAM27C, GCNT3, SH3BGR, RFPL3S, GALR3, FBXO39
